Organism: Homo sapiens
Source: Harmonizome dataset Carcinogenome Chemical Perturbation Carcinogenicity Signatures
Set type: small molecule perturbation
Association: gene-small molecule perturbation associations by differential expression of gene following small molecule perturbation
Measurement: gene expression by L1000 assay

Increased expression (21):
TCEA2, ADGRE5, FKBP14, CASP2, ID2, KDM5A, HBA1, CTNNB1, PHKA1, FZD7, ACAA1, SBNO1, SSR3, NUTF2, IL1B, MTA2, EVL, LBR, TBPL1, SRSF6, DBR1

Decreased expression (21):
VAT1, SCYL3, UFM1, NRIP1, PPIC, KRT14, CANT1, MALT1, ZC2HC1A, NRIP2, ZNF606, CLDN5, HMGCS1, HSD17B14, TOP6BL, ROBO4, RBM41, ZNF696, S100A4, PELI1, CDR2L

Gene set: CRCGN017_MCF10A.TP53.M_24H:C14
bexarotene 0.33 um perturbation at 24 h in MCF10A.TP53.M (Carcinogenome)
